# Notch1 Reciprocal Secretomes Csm GSE72407 1

Organism: Homo sapiens
Source: Enrichr library RNAseq Automatic GEO Signatures Human
Set type: genes differentially expressed between conditions of a GEO RNA-seq study

Up-regulated or higher (250):
SERPINB2, HSPA1A, DIO2, TBC1D8, MKNK2, WNT9A, GDF15, CCDC9B, ERN1, KYNU, ADGRG1, IL33, NEFL, H2AC6, GRN, PNPLA2, CDCP1, TMEM158, IFI30, AHR, SVEP1, FKBP1A, SPRY2, PLD1, RNF24,
SLC9B2, PTGS1, SLC9A1, PLAU, ATP6V0E1, TERF2IP, EMC7, ABTB2, AMPD3, TSPAN13, TNFRSF11B, MAML3, ADGRA3, DNER, PMEL, FYN, IL1B, GABRA2, HSPB8, TMX4, HPCAL1, GPX3, POLR2A, GGT1, AREG,
MMP3, CEBPB, TPBG, MOAP1, KDM6B, NEDD4L, AKR1C1, RHBDF1, PNRC1, PERP, GK, H2BC12, CYP26B1, CXCL8, IL36RN, IL24, ISCU, NR4A1, ETS2, BMP2, MAP1LC3B, AKAP8L, GBA1, MAFF, DDIT3,
ATP6V1G1, POU2F2, COLEC10, SERINC3, CALCOCO1, PDE4B, NEFM, MFSD11, HBP1, BDKRB2, CYP2S1, PTHLH, GPX1, LPXN, RAB31, ESR1, RETREG3, SARAF, ATOSB, DUSP4, CORO2B, TCIM, WNT16, MXI1, NR4A3,
SERPINE2, PLCXD1, BCAP31, NPDC1, SAT1, H4C8, APLP2, PTCHD4, TM4SF1, EDA2R, SMIM3, KDSR, TRAF3IP2, ALKBH5, PGPEP1, CCL3, SLC16A6, ZNF219, AK3, H1-2, TCF21, GABARAPL2, MRNIP, MMP1, HRAS,
ABCA3, PLK2, C3, MAPK13, TRIB1, RIPOR3, NFKBIZ, SUSD6, BMF, GRB10, H2BC5, CD68, TIMP1, SCG5, A2M, H2BC12L, TNFSF15, KCNF1, IRGQ, ZNF503, TGIF1, PTGS2, MMP10, FAM167A, IL11,
KCNJ15, NINJ1, CSGALNACT1, DUSP5, ZFAND2A, CHMP1B, P2RX5, GPRC5A, STOM, SEZ6L2, ATF3, AKR1B1, SOD2, RHBDD2, INKA2, KCNJ2, ATP6V0A1, MICA, TMEM59, TFPI2, SLC22A4, CDKN1A, TRIM8, PLIN2, FBXO32,
H2BC4, CD55, STC1, SMOC1, TNFRSF10D, NUMB, UBALD2, UBE2H, IRAK2, MEDAG, PHLDA1, IL6R, ASPHD1, DPP4, HSPA1B, SLC6A15, DEDD2, IL4R, COL4A6, SQOR, PNP, MYPN, NAMPT, SLC35F3, ANGPTL4,
RRAD, SVIL, IL1R1, CTSD, MBOAT7, DUSP6, EREG, COL4A5, NR4A2, TSC22D1, NT5E, DHRS7, PPP1R15A, TSPYL2, FOXO1, CYP1A1, TGM2, CCND2, RNF44, SAV1, NR1D1, PITPNC1, SQSTM1, SMOX, UPP1,
JUP, CYB5R1, PLAT, VWA5A, PRDM1, FAM222B, BTG1, OAF, WIPI2, H2BC21, KIF1A, TUBA4A, APOE, H2BC8, CHST11, DNAJB9, NRG1, CTSS, PSAP, ARRDC2, LAMC2, SIK1, TMEM132A, CD163L1, RAB5B

Down-regulated or lower (250):
ACAT2, ACTA2, ACTC1, ACTN1, ACTN4, ADGRA2, AK5, ALDH1B1, ALPK2, AMIGO2, ANKRD13A, ANO1, APOBEC3B, ARID5B, ARSJ, ATP10A, ATP8B1, AURKB, AXL, BARD1, BUB1, BUB1B, C19orf48P, CAP2, CBS,
CCNA2, CCNB1, CCNB2, CDC20, CDC25A, CDC45, CDC6, CDCA3, CDCA5, CDCA7, CDCA7L, CDCA8, CDH2, CDH4, CDH6, CDKN2C, CDT1, CENPO, CHAF1A, CHAF1B, CHD1L, CHN1, CHRM2, CHSY1, CIT,
CLDN11, CNN2, CNN3, CNNM2, COL15A1, COL6A3, CORO1C, CSRP2, DCHS1, DDX11, DHCR24, DHFR, DIAPH3, DKC1, DKK1, DLC1, DNMT1, DPYSL3, DTL, EEF2K, ELN, ELOVL2, EML4, EPB41L2, ERBB2,
EZH2, FADS2, FANCA, FANCD2, FANCG, FANCI, FBL, FBLN1, FEN1, FERMT2, FLNA, FOXL1, FOXM1, FOXN3, FUS, FZD2, FZD7, GADD45B, GALNT10, GALNT6, GBP1, GINS1, GINS2, GLI2, GLIPR2,
GOLM1, GREM2, GTSE1, H2AZ1, HHIP, HJURP, HMGN2, HNRNPA0, HNRNPA1, HNRNPAB, HNRNPD, HNRNPM, IDH2, ILF3, INCENP, IQGAP3, IRAG1, ITGBL1, KANK1, KCTD15, KHDRBS1, KIF18B, KIF20A, KIF22, KIF23,
KIF2C, KIF4A, KIFC1, KPNB1, KRT8, LBH, LBR, LIG1, LMNB1, LMNB2, LMO7, LMOD1, LOX, LPAR1, LTBP2, LZTS1, MAD2L1, MARCKS, MCM10, MCM2, MCM3, MCM4, MCM5, MCM6, MCM7,
MELK, MKI67, MRPL3, MSRB3, MTCL1, MTHFD1, MYH10, MYH9, MYOF, NCAPD2, NCAPH, NEDD9, NLN, NNMT, NRAS, NREP, NRXN3, NSD2, NUCKS1, OAS3, ODF2, OLFML3, PAICS, PALLD, PCOLCE,
PCSK7, PDLIM5, PFAS, PFKP, PHGDH, PLK1, PLPPR4, POGLUT3, POLE, PRC1, PRICKLE1, PRPS1, PRSS12, PTN, PYCR1, RACGAP1, RAD51D, RAN, RBMX, RFC3, RPL22L1, RPSA, RRM1, SACK1D, SCARA3,
SERPINH1, SET, SFPQ, SH3BP4, SHCBP1, SHROOM2, SKP2, SLC8A1, SLFN11, SMC1A, SMS, SNAI2, SNCAIP, SNX18, SPAG5, SPC24, SPIN4, SPTLC2, SRSF1, SRSF2, SRSF7, STIL, SULF1, TACC3, TCF19,
TEAD2, TENM3, THBS2, TIMELESS, TMEM237, TMPO, TNFSF4, TOP2A, TPM1, TPM4, TPX2, TRAF5, TRAM2, TRIM14, TRIP13, TRO, TUBA1B, TUBB, UBA7, UHRF1, USP13, WDR76, ZFPM2, ZNF469, ZWINT

Study: GSE72407
